KLF7 (DataSet_01_342)
Homo sapiens, KnockTF

Method: differential expression after knockdown or knockout of a transcription factor or cofactor; direction is not given

Most changed genes, in the source's order (500):
MIR1276, MIR30D, MIR106A, MIR519B, MIR522, MIR1252, MIR124-3, MIR29B2, MIR516A2, MIR548F1, MIR505, MIR1279, MIR15B, MIR1-2, MIR4308, MIR4307, MIR4320, MIR376A2, PSG1, MIR450A1, ROPN1, MIR521-2, MIR516A1, MIR374B, MIR374A,
MIR4258, IGFBP3, MIR1237, ZNF99, MIR379, MIR1275, MIR520D, MIR580, MIR148A, CFHR2, PPY, S100A7, MIR548X, MFAP5, MIRLET7F2, MIR548Q, MIR516B2, MIR515-1, LOC729080, LAIR2, MIR378C, EDDM3A, PSG7, KLF7, MIR34A,
MIR148B, HPGDS, CNFN, TOP1P1, MIR101-2, MIR921, MIR548C, MIR373, MIR4295, KRTAP4-11, MIR199A1, MIR3662, MIR146B, LYVE1, MIR302D, TTPA, MIR4318, MIR3621, MIR3173, CCL11, CCL2, GSTM5, AGR2, MIR3908, KRT12,
CCR1, MIR605, MIR411, CCL20, TSPAN7, ACOT1, MIR568, MIR3202-1, FBXW10, MIR33A, PCDHB1, PVALB, MIR592, HEY1, MIR3152, SPRR3, LOC441666, MIR376C, THBS2, MIR4316, KRT16, STAT4, MIR4309, MIR376A1, LGALS17A,
MIR3612, KRTAP21-2, MIR3928, MIR1537, SCEL, MIR493, KRTAP12-1, PKD1L1-AS1, TNP1, PTGES, MIR944, MIR3646, GDA, NAPSA, CD86, MIR519A1, APOD, MIR548J, MIR7-2, EDN1, MIR1-1, HNRNPA3P1, MIR551A, DTHD1, MIR4276,
RAG2, MIR1251, TFPI2, XCL1, ZNF582, TAGLN, MIR759, EGLN3, TEX55, JAM2, F2RL2, KRT23, MIR518B, CAMK1G, ZNF705G, MIR135A1, RPL31P11, STC1, TOP2A, MIR520F, MIRLET7A2, GAS7, KMO, MIR3941, MIR548G,
SPEM2, NEIL1, MIR3678, CENPK, MIR320D1, MIRLET7G, BTG4, GPR173, ASS1, MGC12916, BARD1, RRN3P3, CXCL14, MIR16-1, MIR628, CEP55, MTRNR2L1, ZFP14, MIR19B2, CNGA1, MIR496, IL33R, CD22, MIR488, KRTAP21-3,
RAET1K, HMGB3P1, BUB1, MIR653, AQP3, MIR302A, HEPACAM2, SP5, IFI44, MIR542, MIR1323, MIR1179, IL22, LRRC17, ANKRD1, CYTIP, RAD51, CLTRN, GPR148, NMB, MIR4251, SPDYE3, MIR485, MIRLET7F1, IL32,
HSPB3, CES4A, MAP2K6, MIR657, DISC2, MIR1272, IRF4, KATNAL1, C3, CCND3, AFM, KRT15, NDC80, SLED1, MIR1249, ZNF736, USP6, TAAR8, IL23R, FEZ2, FPR3, MIR3924, FOXQ1, CLDN1, LASP1,
SYNPO2, MIR3169, HIRA, ARRDC3, RETNLB, MIR585, MNS1, TLX1, LOC153910, SHANK1, MRPL42P5, RPSAP9, DSC2, ZNF682, ZNF571, SIRPG, KRT76, RPS15AP10, CXCL5, FOXD3, ROR1, MIR3671, MIR3158-1, NDST4, ARL14,
MIR874, MIR1185-2, CDKL3, ICAM1, MIR215, CD209, MIR548K, MIR4274, GGTLC1, LRRIQ4, TXNDC16, SLAMF1, PLAG1, STX19, IL2, OLFML3, HMGB2, MIR613, LYPLA1, CDCA2, EBI3, KLK7, PAMR1, ABTB3, CNTNAP5,
C12orf56, INSM2, AVPR1B, MIR519D, ALX3, MIR3127, SAXO5, DAOA, KIF14, SNX32, TEKT1, BNIP5, DSCC1, BCO2, TPO, SPRR2A, MIR4264, ZNF619, MIR548B, XDH, KIF2C, C9orf57, THY1, MIR517A, IQCF1,
CCL3, PRC1, MIR491, DRAM1, HOXB1, MIR1206, MIR3188, VNN2, SEC14L4, MIR548A1, SPACA5, MXD3, MT1G, MND1, MIR4305, TNF, HSPB8, DUXA, CPLX4, HEYL, FYB1, PAPOLB, ALOX5AP, MIR1283-2, CCL4,
KLHDC8A, HAPLN1, TLR2, MIR4252, DEPDC1, FLG2, SPZ1, GBP4, MIR126, TPSAB1, MIR301A, ASB9, NOVA1, CEACAM8, TYMS, HELB, SESN3, USP50, HEPHL1, MIR136, PRPS1L1, ANKRD36B, POU4F2, GNRHR, SH2D1B,
UST, MIR577, ZNF92, CCNA2, MIR18B, LOC100132356, MIR2861, CST9L, HS3ST6, S100A4, TMEM52, BMS1P4, LINC03040, AOX1, SEC61G, MIR92B, SCARNA11, SLAMF9, EPPK1, MIR1297, KLK5, DPRX, MIR302F, MIR873, SMC1B,
BRIP1, CDC25C, INSL5, IHH, MIR3194, DCX, CPT1A, TTK, CDK1, HPSE, SGPL1, VGLL3, MIR1229, FBXW4P1, ESCO2, GREB1, DPYSL5, MIR320C2, DIRC1, TIMELESS, PCSK1, GPR137B, MIR2278, CCDC80, PBK,
TMTC1, ZNF75D, CGN, MXRA5, MCM10, CD200R1L, LRRCC1, MIR586, RAET1L, MIR503, AMPD1, ADORA1, GLRX, MIR670, LECT2, TPTE2P3, DAO, KIF20B, SPAG5, MIR26A2, IKZF3, IL17REL, AQP9, STIL, SPAG11A,
MIR556, NEK2, MIR3938, LOC221122, MKI67, CCK, SPRR1A, MIR363, KRTAP5-3, MIR2053, CCNF, MT1B, DTL, SEC14L3, NCF2, MIR3180-4, STOX2, TPD52L3, CALN1, MIR29C, MIR3134, ZNF506, FNDC1, RUFY2, MIR1913,
KRTAP4-3, PALM3, ZG16, HYAL4, RNF152, CEACAM4, KRT75, NHLRC2, VCAM1, AGBL2, IL21, MYO1F, ZNF593, ESPNP, CXorf58, MPPED1, SPRR1B, MRS2P2, MIR2355, NIPSNAP3A, MIR381, MIR3151, KCTD14, BEND6, DSG1,
USP1, MIR1185-1, KBTBD6, MIR525, SUMO1P3, RGS18, CDCA8, KIF23, MIR620, MIR3122, IFI44L, MIR3692, VTCN1, CNTFR, MIR449C, DIAPH3, MIR589, FCRLB, SPATA31G1, GPR119, MIR454, SFRP1, EVI2A, STAT5B, RRM2
